Organism: Homo sapiens
Source: Enrichr library LINCS L1000 Chem Pert
Set type: genes differentially expressed after treatment with a drug or compound
Resource: https://clue.io/

Up-regulated or higher (18):
ANKRD1, BBX, BNC2, CEP76, CTNNAL1, DDX19A, DERA, DICER1, HOMER2, HSP90B1, HSPH1, IGHM, MELK, PHGDH, PTK2B, XK, ZNF451, ZNF586

Down-regulated or lower (12):
TARBP1 DKFZP434A062 EHMT1 PRKCI ODR4 TBC1D1 EI24 C2CD2 IL22RA1 CCL5 HTR5A DPF2

Set: CPC006 PC3 6H-BRD-K37865504-10.0
